Organism: Homo sapiens
Source: Harmonizome dataset CM4AI KOLF21J CRISPRi Gene Perturbation Atlas
Set type: gene perturbation
Association: gene-gene perturbation associations by differential expression of gene A following perturbation of gene B
Measurement: gene expression by RNA-seq

Increased expression (259):
NLRP3, ZIC4, PLCD4, AMBP, SLC38A8, CCDC68, NTN5, WT1, VIT, PIH1D2, ASB15, ARGFX, CLRN2, GPRC5D, TMIGD1, ANXA1, TRPC7, RASSF10, RSPH1, S100G, CYP26A1, GJC2, CASQ1, LIPH, HBZ,
ABCG8, NHLRC4, ITGB3, CAPSL, CPO, CRB1, UGT1A8, OLIG1, PAX2, PON1, DGAT2L6, KCNJ4, CSTL1, OR10A2, TBX15, PAX3, OLIG2, PSCA, FABP12, GNG13, LONRF3, S100A1, MUC20, MUC22, NAA11,
B3GNT6, RAB2B, UBA7, TMEM217, GDNF, NUGGC, GPR20, GIMAP4, SPINT3, ARHGEF15, DUSP8, GUCY2F, FSCN2, BMP5, SRGN, C7orf57, AMHR2, OLAH, TRIM60, CLDN2, CSAG3, OASL, ACTL10, TMEM229A, RS1,
CYP3A7, DLK2, SIM2, C5, CDKN2A, GJD2, SLC12A3, RASAL3, MYOC, PTH, ERRFI1, CCDC92, ISM2, ABCA8, SLC5A8, C1orf53, ABCC10, ABCC11, MS4A4E, LMNTD1, MUSTN1, SLC46A3, GNLY, SLC6A1, SRMS,
AGTR1, OR52E5, DOK2, NDRG1, FER1L6, CFHR3, HLX, FOXC1, TMEM40, CYLC1, GNL1, KCNK7, TPSG1, VXN, MAP3K19, ERICH6B, MEIOSIN, C22orf42, DRD5, MYMK, C2CD4A, FLACC1, ANKRD61, OR9A2, CNTF,
EDN1, LCNL1, LCT, CDC20B, RAD51AP2, UBQLNL, C11orf91, AQP7, P2RX6, KLK11, MDGA1, CTXND1, LITAFD, RASA4, FAM151A, ZPBP, STRC, SRD5A2, VMO1, OR52N1, OR13G1, CYP2D6, IFI35, ZC3H11D, SMIM43,
AICDA, ITGB7, ITGB2, MORN5, AGAP2, GREP1, LHX2, FOXS1, MYO1A, BLOC1S3, STYXL2, FGF9, CCDC83, RNASE1, PRSS22, CYP4B1, GPT, ANGPTL8, ANXA2R, CHRND, NECTIN4, MYO1G, PNLIPRP3, GPR35, AIPL1,
CRYAA, MYL4, STEAP4, CYP4A22, LOC102724877, CD300LF, TMEM52B, KRT3, PXT1, FITM1, HSPB9, DNAAF8, GPBAR1, HSF4, RAD9B, ERMN, DES, CABP2, CCDC198, TTLL13, ANGPTL6, ADAM20, PADI6, IFNK, MNX1,
TMEM271, GRAP2, TRPM8, APOL1, RTL10, CUL3, ZNF506, TMSB15C, GABRA5, CENPM, DNAJC2, DYRK2, TMEM192, RPS23, RIT1, HDDC3, SEMA4G, TXNDC12, HLA-DPA1, ADAMTS2, SEC63, ELF4, APOBEC3H, ELF2, PGGT1B,
CELSR2, INSL3, AAR2, MRPS18B, TMEM260, NRXN1, ADAM33, MEIOB, TMEM26, PAQR9, ACP2, GOLGB1, UQCRFS1, GPX3, HNF4A, GGT6, NTPCR, SLC35F2, SUSD1, YIPF6, PSPH, ST3GAL2, ATL2, UNC119B, ZNF202,
KRTDAP, TMEM278, ELOVL2, GSS, GTPBP2, RNPEP, PRUNE2, DKC1, GPR153

Decreased expression (109):
- TCTA (T cell leukemia translocation altered)
- CLIC2 (CLIC family member 2)
- KCNC1 (potassium voltage-gated channel subfamily C member 1)
- IL11 (interleukin 11)
- BTBD17 (BTB domain containing 17)
- TFEB (transcription factor EB)
- MMGT1 (membrane magnesium transporter 1)
- CD70 (CD70 molecule)
- ADAMTSL2 (ADAMTS like 2)
- BTBD19 (BTB domain containing 19)
- RSPH14 (radial spoke head 14 homolog)
- AANAT (aralkylamine N-acetyltransferase)
- RGPD4 (RANBP2 like and GRIP domain containing 4)
- RBP4 (retinol binding protein 4)
- ZNF25 (zinc finger protein 25)
- FAM43B (family with sequence similarity 43 member B)
- GAPDHS (glyceraldehyde-3-phosphate dehydrogenase, spermatogenic)
- ICAM1 (intercellular adhesion molecule 1)
- CYP4Z1 (cytochrome P450 family 4 subfamily Z member 1)
- ADAM21 (ADAM metallopeptidase domain 21)
- ARHGEF38 (Rho guanine nucleotide exchange factor 38)
- TGFA (transforming growth factor alpha)
- HEATR5B (HEAT repeat containing 5B)
- FAM222A (family with sequence similarity 222 member A)
- COL19A1 (collagen type XIX alpha 1 chain)
- KRCC1 (lysine rich coiled-coil 1)
- WDR91 (WD repeat domain 91)
- MYBPHL (myosin binding protein H like)
- ADGRD2 (adhesion G protein-coupled receptor D2)
- DYNLT5 (dynein light chain Tctex-type family member 5)
- EXOC1L (exocyst complex component 1 like)
- OTP (orthopedia homeobox)
- LOC112694756 (uncharaterized LOC112694756)
- PTPN21 (protein tyrosine phosphatase non-receptor type 21)
- NOX4 (NADPH oxidase 4)
- IZUMO4 (IZUMO family member 4)
- TMEM94 (transmembrane protein 94)
- SIK1 (salt inducible kinase 1)
- FAM3D (FAM3 metabolism regulating signaling molecule D)
- PSKH2 (protein serine kinase H2)
- CYTIP (cytohesin 1 interacting protein)
- FCGBP (Fc gamma binding protein)
- LSM14A (LSM14A mRNA processing body assembly factor)
- VSIG1 (V-set and immunoglobulin domain containing 1)
- SOX7 (SRY-box transcription factor 7)
- ZNF517 (zinc finger protein 517)
- DPPA3 (developmental pluripotency associated 3)
- THBS1 (thrombospondin 1)
- COA5 (cytochrome c oxidase assembly factor 5)
- MFAP3L (microfibril associated protein 3 like)
- CHMP2A (charged multivesicular body protein 2A)
- POLR1H (RNA polymerase I subunit H)
- UNC13B (unc-13 homolog B)
- PLEKHF1 (pleckstrin homology and FYVE domain containing 1)
- ZNF75A (zinc finger protein 75A)
- KIFC3 (kinesin family member C3)
- WDR76 (WD repeat domain 76)
- AGTRAP (angiotensin II receptor associated protein)
- LRRC37A (leucine rich repeat containing 37A)
- SPDYE12 (speedy/RINGO cell cycle regulator family member E12)
- MICA (MHC class I polypeptide-related sequence A)
- SDHB (succinate dehydrogenase complex iron sulfur subunit B)
- RFX4 (regulatory factor X4)
- IGSF6 (immunoglobulin superfamily member 6)
- JAKMIP3 (Janus kinase and microtubule interacting protein 3)
- SRD5A3 (steroid 5 alpha-reductase 3)
- ACSL5 (acyl-CoA synthetase long chain family member 5)
- MSH2 (mutS homolog 2)
- NHLH2 (nescient helix-loop-helix 2)
- GCNT7 (glucosaminyl (N-acetyl) transferase family member 7)
- PCDH19 (protocadherin 19)
- HSD3B7 (hydroxy-delta-5-steroid dehydrogenase, 3 beta- and steroid delta-isomerase 7)
- SCN1B (sodium voltage-gated channel beta subunit 1)
- MICALL2 (MICAL like 2)
- ACBD7 (acyl-CoA binding domain containing 7)
- RCOR3 (REST corepressor 3)
- ZNF784 (zinc finger protein 784)
- CCDC200 (coiled-coil domain containing 200)
- AARS1 (alanyl-tRNA synthetase 1)
- NDUFAF4 (NADH:ubiquinone oxidoreductase complex assembly factor 4)
- VAV3 (vav guanine nucleotide exchange factor 3)
- RNMT (RNA guanine-7 methyltransferase)
- ATAD2B (ATPase family AAA domain containing 2B)
- PHF19 (PHD finger protein 19)
- CDH23 (cadherin related 23)
- PRR3 (proline rich 3)
- C13orf42 (chromosome 13 open reading frame 42)
- RPS6KA5 (ribosomal protein S6 kinase A5)
- FABP3 (fatty acid binding protein 3)
- CACNA1A (calcium voltage-gated channel subunit alpha1 A)
- TM9SF3 (transmembrane 9 superfamily member 3)
- PAF1 (PAF1 component of Paf1/RNA polymerase II complex)
- DHX57 (DExH-box helicase 57)
- B4GALT5 (beta-1,4-galactosyltransferase 5)
- ARHGEF7 (Rho guanine nucleotide exchange factor 7)
- CEP41 (centrosomal protein 41)
- REEP5 (receptor accessory protein 5)
- PDZD11 (PDZ domain containing 11)
- KRABD2 (KRAB domain containing 2)
- SALL3 (spalt like transcription factor 3)
- ZBTB40 (zinc finger and BTB domain containing 40)
- ASH1L (ASH1 like histone lysine methyltransferase)
- DGKD (diacylglycerol kinase delta)
- AKTIP (AKT interacting protein)
- ABL1 (ABL proto-oncogene 1, non-receptor tyrosine kinase)
- SP2 (Sp2 transcription factor)
- RPS3A (ribosomal protein S3A)
- SLIT1 (slit guidance ligand 1)
- CCK (cholecystokinin)

Gene list: NFYB
nuclear transcription factor Y, beta. The protein encoded by this gene is one subunit of a trimeric complex, forming a highly conserved transcription factor that binds with high specificity to CCAAT motifs in the promoter regions in a variety of genes. This gene product, subunit B, forms a tight dimer with the C subunit, a prerequisite for subunit A association. The resulting trimer binds to DNA with high specificity and affinity. Subunits B and C each contain a histone-like motif. Observation of the histone nature of these subunits is supported by two types of evidence; protein sequence alignments and experiments with mutants. [provided by RefSeq, Jul 2008] (NCBI Entrez Gene Database, 4801)
